Gene list: OLIG2
Species: Homo sapiens
Database: Harmonizome dataset CM4AI KOLF21J CRISPRi Gene Perturbation Atlas
Description: oligodendrocyte lineage transcription factor 2. This gene encodes a basic helix-loop-helix transcription factor which is expressed in oligodendroglial tumors of the brain. The protein is an essential regulator of ventral neuroectodermal progenitor cell fate. The gene is involved in a chromosomal translocation t(14;21)(q11.2;q22) associated with T-cell acute lymphoblastic leukemia. Its chromosomal location is within a region of chromosome 21 which has been suggested to play a role in learning deficits associated with Down syndrome. [provided by RefSeq, Jul 2008] (NCBI Entrez Gene Database, 10215)
Set type: gene perturbation
Association: gene-gene perturbation associations by differential expression of gene A following perturbation of gene B
Measurement: gene expression by RNA-seq

Increased expression (277):
FPR1, UGT2B4, GALNT15, ABCA4, ATP6V0D2, AIFM3, ST18, FRMD7, SCEL, PADI4, TMEM86A, RAX, MSX2, PDE1B, TMIGD2, FAM186A, IGFL4, S100G, TDRD10, SCN3A, SLC7A4, PAX6, TENT5C, CSDC2, LOC124902436,
H4C12, MPL, ACOT12, SPMIP10, SPINT4, TSHZ1, GCNT3, LHX5, NAT2, MPP7, GPR75, NR1H4, KLLN, LOC105378220, SLC22A16, SLC26A1, MS4A4E, P2RY6, NRN1, COL19A1, WT1, RFPL3, FAM167A, ITGB1BP2, PNMA5,
GIMAP1, ADAD1, TMEM71, PRSS36, GYPB, ASPA, SSTR4, PTGER4, PNLIPRP2, KIF2B, LONRF3, CXorf65, BHMT2, OR10A3, BLK, GUCY2F, CSNK2A2IP, CCN5, MYOCOS, TMOD4, PTH1R, OTOF, MCHR1, ST6GALNAC2, CYP21A2,
STX11, FMO1, CCDC198, TEKTIP1, CFAP157, OR56B2, TEX53, REELD1, CIMAP1B, C17orf113, SMIM35, IHO1, SEPTIN12, CATSPERH, ODAPH, TAF9B, SLC2A5, PROX2, SLAMF6, SH3TC1, MIA, ADGRG1, GOLGA7B, SLC22A25, LDHAL6A,
VSX2, CLDN5, LTBP2, RUNX3, CCR7, SASH3, PAPOLB, MYPN, TTR, SERPINA1, GATA5, OR7D2, LTB, ASIC4, PNPLA1, EXPH5, DMP1, SCN8A, GCM1, CLIC2, ZNF703, OR56A4, CSTA, GCOM1, SLC7A9,
GOLGA6A, FAM177B, TAF7L, PLSCR2, MYF5, FNDC9, COL22A1, SLITRK6, EPX, PLGLB2, WFDC8, OR13A1, DEFB119, BOLL, LRRC32, EMP1, PCDHGA3, SLC38A8, LHX2, C1orf105, MYADML2, C11orf42, ESPNL, LMX1B, SMPD1,
SIDT1, IP6K3, ACSBG2, SLC17A8, IFNL4, IFITM5, KLK11, EPGN, C20orf144, ZNF843, KLK7, FGB, SLC4A1, CFI, TGM4, XCR1, SPAG8, KCTD4, MMP10, NPR3, RNASE6, TAF5L, MAGED4, DBH, CCDC166,
AKR7A3, PNLDC1, TDO2, TMEM45B, CASR, LURAP1L, ROBO3, STIM1, TRMU, PIGB, SNX30, PPP2R3A, NAV3, THEM6, SCN9A, OGT, ADSS2, TCEAL1, PHF21A, TMPRSS11D, SMTNL1, MYO1A, ALOX15, AACS, MGMT,
KCTD2, USF3, NPTX1, EIF4ENIF1, COPG2, SEMA3G, STRC, GPR33, PPM1B, DPH7, SNX7, DNAJB5, ERN1, LRRC58, TC2N, AMOT, SLIT1, NENF, TGFB1, ANKRD35, PKDCC, APOO, CCNJL, IL17C, MCM8,
GAB2, NEURL4, PAXBP1, IMMP2L, FBXO11, CAVIN1, ZYG11B, ZNF517, MYT1L, LHCGR, ETV2, NPIPA2, PROKR1, B3GNT9, CBY3, CLNK, SEC23A, BLM, PARP14, ANKRD16, PDSS2, H2BC11, SUGCT, SAFB, SLC25A21,
SRCIN1, ATP6AP2, ENSA, ZNF124, MAP2K5, AMBRA1, ACTR1A, HSD11B1L, GORAB, EDEM1, CDK11A, EIF4A1, VPS37A, PRH1-TAS2R14, WDR36, CAMK2D, VKORC1L1, SMIM10L2B, KIF15, ZNF451, POGZ, TRIM68, UBA5, TMEM248, BRD7,
BCAS4, EPHX2

Decreased expression (139):
- DNAJC12 (DnaJ heat shock protein family (Hsp40) member C12)
- CCDC175 (coiled-coil domain containing 175)
- CYP2C18 (cytochrome P450 family 2 subfamily C member 18)
- ABI3BP (ABI family member 3 binding protein)
- RAI2 (retinoic acid induced 2)
- AGER (advanced glycosylation end-product specific receptor)
- DOK1 (docking protein 1)
- SMIM1 (small integral membrane protein 1 (Vel blood group))
- DEFB134 (defensin beta 134)
- VTCN1 (V-set domain containing T cell activation inhibitor 1)
- IRF5 (interferon regulatory factor 5)
- NPPC (natriuretic peptide C)
- PDCD1 (programmed cell death 1)
- TNN (tenascin N)
- THTPA (thiamine triphosphatase)
- IFIT2 (interferon induced protein with tetratricopeptide repeats 2)
- NXPH3 (neurexophilin 3)
- AKAP3 (A-kinase anchoring protein 3)
- UMOD (uromodulin)
- ATP1A4 (ATPase Na+/K+ transporting subunit alpha 4)
- IKZF3 (IKAROS family zinc finger 3)
- MYL3 (myosin light chain 3)
- C12orf42 (chromosome 12 open reading frame 42)
- FGF23 (fibroblast growth factor 23)
- JOSD2 (Josephin domain containing 2)
- ELF4 (E74 like ETS transcription factor 4)
- GNB3 (G protein subunit beta 3)
- RSPO3 (R-spondin 3)
- AKNAD1 (AKNA domain containing 1)
- RAMACL (RNA guanine-7 methyltransferase activating subunit like)
- DRD3 (dopamine receptor D3)
- RASGRP3 (RAS guanyl releasing protein 3)
- LGALS4 (galectin 4)
- DEPP1 (DEPP autophagy regulator 1)
- CCDC170 (coiled-coil domain containing 170)
- PTPN22 (protein tyrosine phosphatase non-receptor type 22)
- RHCE (Rh blood group CcEe antigens)
- CSGALNACT1 (chondroitin sulfate N-acetylgalactosaminyltransferase 1)
- CLEC4C (C-type lectin domain family 4 member C)
- DAW1 (dynein assembly factor with WD repeats 1)
- BCLAF1 (BCL2 associated transcription factor 1)
- CCR3 (C-C motif chemokine receptor 3)
- GDF5 (growth differentiation factor 5)
- CRIP2 (cysteine rich protein 2)
- ST8SIA5 (ST8 alpha-N-acetyl-neuraminide alpha-2,8-sialyltransferase 5)
- ACMSD (aminocarboxymuconate semialdehyde decarboxylase)
- EARS2 (glutamyl-tRNA synthetase 2, mitochondrial)
- RABGGTA (Rab geranylgeranyltransferase subunit alpha)
- MORF4L2 (mortality factor 4 like 2)
- RPS6KA3 (ribosomal protein S6 kinase A3)
- TMEM9B (TMEM9 domain family member B)
- CILP2 (cartilage intermediate layer protein 2)
- DGCR8 (DGCR8 microprocessor complex subunit)
- ZBTB12 (zinc finger and BTB domain containing 12)
- SARNP (SAP domain containing ribonucleoprotein)
- UBR5 (ubiquitin protein ligase E3 component n-recognin 5)
- RPS5 (ribosomal protein S5)
- C2CD4C (C2 calcium dependent domain containing 4C)
- CHMP6 (charged multivesicular body protein 6)
- SERINC2 (serine incorporator 2)
- KLK8 (kallikrein related peptidase 8)
- DYNC1H1 (dynein cytoplasmic 1 heavy chain 1)
- LMNB2 (lamin B2)
- IFT70B (intraflagellar transport 70B)
- BTF3L4 (basic transcription factor 3 like 4)
- RNF152 (ring finger protein 152)
- ANKRD39 (ankyrin repeat domain 39)
- CIAO2B (cytosolic iron-sulfur assembly component 2B)
- OSGEP (O-sialoglycoprotein endopeptidase)
- TRIM22 (tripartite motif containing 22)
- PYY (peptide YY)
- GJA1 (gap junction protein alpha 1)
- ZNF326 (zinc finger protein 326)
- RHOBTB3 (Rho related BTB domain containing 3)
- PELO (pelota mRNA surveillance and ribosome rescue factor)
- TMEM198 (transmembrane protein 198)
- C1R (complement C1r)
- FRMPD2 (FERM and PDZ domain containing 2)
- C7orf78 (chromosome 7 open reading frame 78)
- ISG15 (ISG15 ubiquitin like modifier)
- PLAU (plasminogen activator, urokinase)
- CDCA7 (cell division cycle associated 7)
- TESC (tescalcin)
- EMC9 (ER membrane protein complex subunit 9)
- GTPBP10 (GTP binding protein 10)
- FBXO6 (F-box protein 6)
- TICAM2 (TIR domain containing adaptor molecule 2)
- TRIP12 (thyroid hormone receptor interactor 12)
- ACTG2 (actin gamma 2, smooth muscle)
- RDM1 (RAD52 motif containing 1)
- MYH11 (myosin heavy chain 11)
- KBTBD12 (kelch repeat and BTB domain containing 12)
- MFNG (MFNG O-fucosylpeptide 3-beta-N-acetylglucosaminyltransferase)
- RGS20 (regulator of G protein signaling 20)
- GTF2IRD1 (GTF2I repeat domain containing 1)
- RIOX1 (ribosomal oxygenase 1)
- PTPRU (protein tyrosine phosphatase receptor type U)
- NUFIP1 (nuclear FMR1 interacting protein 1)
- DNAH2 (dynein axonemal heavy chain 2)
- VSTM4 (V-set and transmembrane domain containing 4)
- PPT2 (palmitoyl-protein thioesterase 2)
- SCAF8 (SR-related CTD associated factor 8)
- WDR43 (WD repeat domain 43)
- PARL (presenilin associated rhomboid like)
- NAT10 (N-acetyltransferase 10)
- ADH4 (alcohol dehydrogenase 4 (class II), pi polypeptide)
- SUCO (SUN domain containing ossification factor)
- SBK2 (SH3 domain binding kinase family member 2)
- SLC30A9 (solute carrier family 30 member 9)
- PALM (paralemmin)
- TLE4 (TLE family member 4, transcriptional corepressor)
- C17orf75 (chromosome 17 open reading frame 75)
- EPHA7 (EPH receptor A7)
- CTH (cystathionine gamma-lyase)
- HHIP (hedgehog interacting protein)
- EID2 (EP300 interacting inhibitor of differentiation 2)
- PGM2L1 (phosphoglucomutase 2 like 1)
- NPIPB13 (nuclear pore complex interacting protein family, member B13)
- PGAM1 (phosphoglycerate mutase 1)
- MYB (MYB proto-oncogene, transcription factor)
- EMD (emerin)
- ZNF253 (zinc finger protein 253)
- RNF212B (ring finger protein 212B)
- CASTOR1 (cytosolic arginine sensor for mTORC1 subunit 1)
- RBMS2 (RNA binding motif single stranded interacting protein 2)
- SLC6A16 (solute carrier family 6 member 16)
- AGRN (agrin)
- GRPEL1 (GrpE like 1, mitochondrial)
- PDCD6IP (programmed cell death 6 interacting protein)
- PTN (pleiotrophin)
- CDC27 (cell division cycle 27)
- PHOSPHO2-KLHL23 (PHOSPHO2-KLHL23 readthrough)
- DPH2 (diphthamide biosynthesis 2)
- DNAJB4 (DnaJ heat shock protein family (Hsp40) member B4)
- PPFIA4 (PPFI scaffold protein A4)
- ZCCHC10 (zinc finger CCHC-type containing 10)
- NIPAL2 (NIPA like domain containing 2)
- MTMR1 (myotubularin related protein 1)
- RAB10 (RAB10, member RAS oncogene family)
